Organism: Homo sapiens
Source: DSigDB
Evidence: expression signature from Connectivity Map microarrays

Down in PC3 cells (9):
- ATM (ATM serine/threonine kinase)
- GINS4 (GINS complex subunit 4)
- GNL3L (G protein nucleolar 3 like)
- GUSBP3 (GUSB pseudogene 3)
- GUSBP9 (GUSB pseudogene 9)
- LOC100653061
- LRRC37A3 (leucine rich repeat containing 37 member A3)
- TRMT2B (tRNA methyltransferase 2B)
- ZNF652 (zinc finger protein 652)

Up in PC3 cells (4):
FCF1, BCL2L1, TAF15, APP

Compound: heliotrine
